# AC-54-UG49_0.1uM

Organism: Homo sapiens
Source: Harmonizome dataset NIBR DRUG-seq U2OS MoA Box Gene Expression Profiles
Set type: drug perturbation
Association: gene-drug perturbation associations by differential expression of gene following drug perturbation
Measurement: gene expression by RNA-seq

Dose=0.1uM, Proadifen, Cytochrome P450 Inhibitors;Neuronal Nitric Oxide Synthase Inhibitors;Potassium Channel Blockers targeting NOS1 (Novartis, 4910)

Increased expression (6):
- PQBP1 (polyglutamine binding protein 1)
- DAD1 (defender against cell death 1)
- RPS29 (ribosomal protein S29)
- RPS21 (ribosomal protein S21)
- RPL31 (ribosomal protein L31)
- RPL35 (ribosomal protein L35)

Link: https://pubchem.ncbi.nlm.nih.gov/compound/4910
